CPC018 A375 6H-d-64131-10.0
Homo sapiens, Enrichr library LINCS L1000 Chem Pert

Set type: genes differentially expressed after treatment with a drug or compound
Resource: https://clue.io/

Up-regulated or higher (18):
- CASP6 (caspase 6)
- CDC14A (cell division cycle 14A)
- CMPK1 (cytidine/uridine monophosphate kinase 1)
- CPNE3 (copine 3)
- CRLF2 (cytokine receptor like factor 2)
- CROCC (ciliary rootlet coiled-coil, rootletin)
- CTBP2 (C-terminal binding protein 2)
- DNAJC6 (DnaJ heat shock protein family (Hsp40) member C6)
- DSG2 (desmoglein 2)
- HOMER2 (homer scaffold protein 2)
- IFNGR1 (interferon gamma receptor 1)
- IL16 (interleukin 16)
- IL6ST (interleukin 6 cytokine family signal transducer)
- PLXND1 (plexin D1)
- PTGDR (prostaglandin D2 receptor)
- SMNDC1 (survival motor neuron domain containing 1)
- TCERG1 (transcription elongation regulator 1)
- ZNF512B (zinc finger protein 512B)

Down-regulated or lower (16):
- ADH5 (alcohol dehydrogenase 5 (class III), chi polypeptide)
- AMDHD2 (amidohydrolase domain containing 2)
- APIP (APAF1 interacting protein)
- APPBP2 (amyloid beta precursor protein binding protein 2)
- CAPRIN1 (cell cycle associated protein 1)
- CARMIL1 (capping protein regulator and myosin 1 linker 1)
- DDR2 (discoidin domain receptor tyrosine kinase 2)
- FAM149B1 (family with sequence similarity 149 member B1)
- GAPDH (glyceraldehyde-3-phosphate dehydrogenase)
- GYS1 (glycogen synthase 1)
- HFE (homeostatic iron regulator)
- NPRL2 (NPR2 like, GATOR1 complex subunit)
- PMAIP1 (phorbol-12-myristate-13-acetate-induced protein 1)
- TMEM258 (transmembrane protein 258)
- TMEM97 (transmembrane protein 97)
- TP53BP1 (tumor protein p53 binding protein 1)
